Organism: Rattus norvegicus
Source: Enrichr library TG GATES 2020
Set type: genes differentially expressed in rat or human cells and tissues after a compound
Resource: https://toxico.nibiohn.go.jp/english/

Genes (712):
Fam216a, Klf11, Ppl, Etnk2, Gjb1, Golm1, Slc25a23, Cyp2j3, Slc39a6, Trmt10a, Dyrk2, Tnfaip8l1, Smim3, Tmem120a, Ppa2, Abcc2, Akr1c3, Pnkd, Cxcl2, Dpyd, Tubb2a, Afmid, C1qc, Ccl24, Tmem135,
Atp1b1, Slco3a1, LOC102557498, Smarca2, Rnf128, Aopep, Rnd3, Pdlim7, Vhl, Mzt2, Ifngr2, Paox, Snrnp25, C1qb, Gls2, Tpd52, Igf2bp3, Cyp4f4, Arhgdia, Tbc1d31, Rab40b, Slc27a5, Dmgdh, Avpr1a, Nr0b2,
Ackr3, Enpp1, Lamc2, Hao1, P2ry1, Atf3, Apon, Fam117b, Kcnj8, Sltm, Tfrc, Ftcd, Pigx, Sod2, Aldh1a7, Pcca, Aldh5a1, Dcaf8, Ddx21, Wars1, Rps5, Mrps33, Il13ra2, Cyp4f1, Twf1,
Slc30a10, Fkbp1a, Eif1ad, Cyp2f4, Csgalnact2, Ablim3, Wdr12, Pak1ip1, Ptrh2, Them4, Farp2, Rnf19a, Sowahc, Angptl4, DYNLT1A, Usp9x, Klhl24, Cnpl, Ccng1, Junb, Slc35f6, Glyat, Tbl1xr1, Mphosph6, Dnajb6,
Timm10b, LOC134484068, LOC102549726, Dio3, Maco1, Acot3, Myl12a, Gamt, Hyal2, Acot12, Gstt1, Grk5, Lgr4, Coxfa4l3, Hspb1, Veph1, Fblim1, Xtbd1, Thnsl2, Slfn5, Gulo, Clec7a, Itgb3bp, Cygb, Asgr2,
Jun, Axin2, Myo5a, Tlcd3a, Slc11a2, Ddc, Aldh1l1, Aadac, Lypla1, Slc4a4, Wipi1, Dhtkd1, Ifnar2, Acat2, Dcaf11, Cptp, Sema3d, Fads1, Mmut, Ivd, Ppp4r2, Ch25h, Slco1a1, Abat, Bckdha,
Plscr1, Gnai3, Baat, Ttpa, Amn1, Ppm1k, Ceacam1, Midn, Esm1, Aplnr, Cyp27a1, Cd5l, Ebna1bp2, Cflar, Ubr3, Lrrfip1, Slc25a32, Fyb1, Cd8a, Pdrg1, Sh3gl3, PRSS43, Cyp2c13, Bfar, Hsdl2,
Slco2b1, Sirpa, Slco2a1, Dhodh, Dgkd, Agtpbp1, Gchfr, Fhip2a, Thrb, Ptpn7, Il10, Adam15, Tnfrsf21, Nol3, Stx2, Cyp2e1, Vill, Crispld2, Bhlhe41, Rabep1, Gstz1, Fbxo46, Nectin2, Atosa, Hsd17b13,
Id1, Tomm20, Ptges, Slc2a1, Pex19, Rbpj, S100a4, Capn2, Actc1, Zwint, Negr1, Tbl1x, Rnase4, Nopchap1, St3gal4, Fahd2a, Bcat1, Tor1aip2, Slc2a6, Mbd2, Lmnb1, Efemp2, Clec4f, Podxl, Cdk20,
Slc17a3, Rnf152, Sema4g, Vcan, Col4a2, Abca1, Slc9a9, Dstl1, Cxcl3, Trim2, Slc22a23, Islr, Cyp7a1, Lamb1, Shisa3, Pals2, Ugt2b1, Lpl, Alcam, Acsl3, Rgs16, Ptgr3, Ttc9c, Serpinb1a, Ptpn2,
Fah, Cant1, S100a10, Mex3d, Cavin2, Icam1, Aldh7a1, B4galt1, Ptprd, Ptpn1, Creld2, Amy1, Sds, Adhfe1, Fbxo27, Angptl3, Dnase1l3, Cidea, Arhgef19, Cyb561, Lipa, Cebpd, Rhobtb1, Flna, Birc2,
Ckap4, Tgm1, Lsm3, Smoc1, Pcdh18, Vxn, Reep5, Tent2, CBM2, Rcbtb2, Pabpc1l2a, GM13377, Arhgap35, Cpq, Slc39a8, Cyb5r3, Kynu, Cyp2t1, Acss3, Ca4, Ssx2ip, Srd5a3, Atp6v1d, Cyp3a18, Col4a1,
Impdh2, Coq8a, Fn3k, Mfsd12, Elovl2, Papss2, Gbgt1, Akap7, Mreg, Ruvbl2, Ppp1r3b, Znrf1, Cdh11, Tex2, Dao, Heca, Ptgfr, Akr1c14, Pxmp2, Rassf1, LOC100912041, Smpdl3b, Brix1, Aspg, Lsp1,
Acot2, Gucd1, Ltn1, Hfe, Fggy, Polr1f, Adgrg2, Ets2, Nfib, Ca3, Rdx, Plpp2, Mmp9, Dcun1d4, Slc66a2, Fmo1, Plod2, Gpt2, Lypd8l1, Arid5a, Khk, Afm, Pop7, Tmcc1, Klkb1,
Mrpl17, RT1-S3, Thrsp, Foxn3, Acsl4, Abhd1, Lsm8, Crebrf, Nek6, Cyp2a1, Vipr1, Tm9sf3, Sdad1, Il1b, Ctrc, Maff, Shq1, Fads2, Cst7, Vkorc1, Mccc2, Gjd3, Pex5, Tor3a, Slc39a10,
Prxl2a, Hmcn1, Acadsb, Sc5d, Zbtb20, Glrx2, Clpx, Aldh4a1, Tagln2, Agl, Hmgn2, Cyp51, Adtrp, Trappc6a, Shpk, P2ry6, Pbx3, Slc1a3, Pls3, Ak6, Ptk2b, Ptgr2, Ano7, Il1r1, Gfus,
Trim3, Mmd, Scly, Nherf1, Ptprb, Anxa1, Cyb5a, Polr2g, Metrnl, Pcmtd1, Ddhd1, Awat1, Aldh3a2, Emilin2, Kmo, Cd63, Dynlt2b, Xrcc5, Casp4, Atf4, Bet1l, Hmox1, Pfkfb3, Map4k4, Nrep,
Clmp, Rnd1, Asns, Snx18, Kcne3, Tmbim7, Ptprk, Clec9a, Smn1, Mrc1, Mthfr, Igsf23, L3hypdh, H2AW, Osbpl1a, Pamr1, Tbc1d8, Col13a1, Inhbb, Hsd17b2, Hibadh, Lox, Akap5, Apmap, Lhpp,
Bank1, Gja5, Acot9, Tifa, Apoc2, Pvr, Btg2, SSU2, Sgcb, Mims1, Stbd1, Hgd, Echdc3, Pdgfa, Ccdc68, Ccl6, Tsku, Hsd17b11, Net1, Lysmd4, Ptgs1, Otc, Meis1, Chst1, Tpbg,
Plaur, Slc17a4, Prodh1, Rpia, Zyx, Ccn1, Aig1, Spsb1, Cdh17, Fkbp10, Mafk, Grb10, Ghrl, Cstpp1, Hspa1a, Ccdc93, Gpr155, Cgref1, Xpnpep2, Iyd, Slc16a3, Gstt3, Ntng1, Clcn5, Lpxn,
Nup93, Acsm3, Sesn1, Prodh2, Tsc22d2, Slc17a1, Emp3, Lipc, Tcp11l2, Rmdn2, Ces1e, Zfp90, Acsl5, Xk, Serpina3c, Rgs4, Wdr11, Prr13, Rarres1, Ugt2a1, LOC501038, Aldh6a1, Dpys, Parp14, Cyp2d2,
Prkd3, Slc17a2, Zbed3, Tfpi2, Pglyrp1, Klhl7, Suox, Pstpip1, Stard5, Hpgds, Eci1, Mmp8, Cyp4v3, Anxa7, S100a6, Exosc1, Adamts7, Cobl, Emp1, Krt87, LOC100366216, Slc3a2, Aldh9a1, Procr, Snrnp27,
Timp3, Aadat, Dmpk, Gnat1, S1pr2, Ehd3, Slc4a1, Slc46a3, Lims2, Atp2b2, Ednrb, Pdpn, Lrig3, Fam13a, Rarb, Eri2, Plcb1, Col6a3, Akr1c3l1, Elovl5, Calcrl, Serpina3l, Ftsj3, Adgrf5, Pde3b,
Cfhr4, Steap3, Bace1, Serpind1, Bbox1, St3gal6, Gcdh, Sez6, Man1a1, Sertad1, Nudt12, Ndrg2, Selenbp1, Commd4, Niban2, Tma16, Itm2c, Aqp8, Gpam, C1qa, Rcan2, Acsl1, Sh2d4a, Igfbp3, Rnf151,
Arid5b, Efnb1, Grem2, Serpine1, Acss2, Krt79, Clybl, Cdip1, Uroc1, Gckr, Ugt2b15, Mgst3, Alpl, Atp11c, Tsc22d4, Ctsc, Extl1, Ulk1, Cyp2b3, Cyp3a2, Mpdz, Pmvk, Pmepa1, Slc16a7, Kdr,
Rasa3, Cxcl12, Pon3, Nnt, Tax1bp3, Vldlr, Krt18, Cxcl16, Rnf141, Gas5, Isoc1, Nck2, Il6, Arfip2, Hsd17b10, Itgam, Otub2, H2al2l, Myd88, Ccl4, Arhgef28, Pspc1, Gstp3, Plbd1, Tom1l2,
Angptl6, Esam, Egln3, Acot1, Ppp1r15a, Dnajb1, Gsta1, Sord, Rangrf, St3gal2, Tubb6, Rhbdf1, Thg1l, Dpp4, Ogfrl1, Selenop, Olfml2a, Cyp1b1, Rftn1, Klf10, Slc23a2, Agmo, Btg3, Pla2r1, Mknk2,
Pilra, Apoa2, Ccl26, S100a11, Polr3d, Deptor, Card19, Pdk3, CD244A, Klrg1, Sdr42e1, Aebp1, Nme3, Ncdn, Acyp2, Irak2, Tgif1, Sh3bgr, Cgn, Irf6, Dhrs7, Vnn1, Abhd14b, LOC100912449, Mcts2,
Col12a1, Nxpe2, Atp5if1, Ppil1, Med9, Prkaa1, Ly96, Ica1, Cyp2a2, Tm7sf2, Nsdhl, Mcee

Gene set: 24hr LPS
